Organism: Homo sapiens
Source: Enrichr library RummaGEO DrugPerturbations 2025
Set type: genes differentially expressed after treatment with a drug or compound
Resource: https://rummageo.com/

Up-regulated or higher (785):
A2M, ABLIM2, ACBD3, ACER2, ACOD1, ACOT12, ACTN1, ADAM17, ADAMTS1, ADAMTS12, ADGRA3, AGAP3, AHCYL1, AHCYL2, AHNAK, AIDA, AK3, AK6, AKR1A1, ALDH18A1, ALDH3A2, AMFR, AMIGO2, AMPH, ANKRD50,
ANLN, ANO6, ANXA2, API5, APP, APPL2, AQP2, ARCN1, ARF1, ARG2, ARIH1, ARIH2, ARK2C, ARL6IP5, ASPH, ASXL2, ATE1, ATP10D, ATP11C, ATP1B1, ATP2A2, ATP2B4, ATP6V1E1, ATP7A, AURKA,
AURKB, B3GNT7, B4GALT4, BBS2, BCHE, BCL6, BCO2, BDNF, BLTP3A, BLTP3B, BMP6, BOD1, BRINP2, BTG3, BTN2A1, BTN3A2, BUB1, C12orf60, C1orf21, CABLES1, CACNA1C, CACUL1, CADM2, CALU, CAMK2D,
CAMK2N1, CASK, CCNB1, CCNB3, CCND2, CCNG1, CCSAP, CD163L1, CD55, CD70, CD79A, CDC42SE1, CDCA8, CDH8, CDK1, CDK15, CDK2, CDKN1B, CDR2, CDV3, CEP120, CEP85, CERS2, CFAP73, CIRSR,
CKAP2, CKS1B, CKS2, CLASP2, CLDN12, CLDND1, CLTCL1, CLUL1, CMPK1, CNBP, CNKSR3, CNNM2, CNTNAP3B, COL15A1, COL25A1, COLEC12, COPA, COPB2, COPG1, CORO1C, COX7A2L, CPEB4, CPED1, CPNE1, CPVL,
CREB5, CREBRF, CRTAP, CSRNP1, CSRNP2, CX3CL1, CXADR, CYB561, CYP11B2, CYP2S1, CYP39A1, CYSTM1, DACH2, DCP1A, DENND5B, DEPDC1, DIAPH3, DIMT1, DLC1, DLGAP5, DNAJC1, DNAJC12, DNAJC3, DOC2B, DOCK9,
DPP4, DST, DUSP4, DVL1, DYRK3, E2F7, EDEM3, EEA1, EEF1AKMT4, EEPD1, EFNA5, EGLN1, EHD4, EIF1, EIF1B, EIF2AK3, EIF4A2, EIF4B, EIF4G2, ELOF1, ENO3, ENPP1, ENPP2, ENPP3, EOLA2,
EPHB4, ERLEC1, ERLIN1, ERMP1, ERO1A, ERO1B, ERRFI1, ETV1, ETV5, EXOC2, EXPH5, EXTL3, EZR, FAM169A, FAM219A, FASN, FBXL3, FBXO33, FBXO38, FEM1C, FHL2, FKBP7, FLOT2, FMNL2, FNDC1,
FNIP1, FOSL2, FOXD3, FOXN3, FOXO3, FRAS1, FSTL1, FUNDC2, FXR1, FXR2, FZD7, FZD9, GABARAPL1, GAD1, GADD45A, GALNT2, GAN, GAS2L3, GDNF, GFPT1, GLB1, GLG1, GLMN, GMNN, GNAI1,
GNE, GNG11, GNG12, GNL3, GNPTAB, GOLGA2, GOLPH3, GOLT1A, GPC2, GPC4, GPN1, GPR107, GRB2, GSPT1, HABP4, HACD2, HADH, HDAC5, HDAC9, HERPUD1, HIF1A, HIPK2, HJURP, HLA-B, HLA-E,
HMGB2, HMGXB3, HNRNPL, HOMER1, HOXA13, HPS3, HRC, HSP90B1, HSPA2, HSPA5, HSPA9, HSPB7, ICMT, IDH2, IDH3A, IDS, IFFO2, IFNGR2, IGFBP3, IGFBP5, ILRUN, IMPA1, ING1, INHBA, INPP4B,
INPP5A, INSR, IP6K2, IQCJ-SCHIP1, IQGAP1, IQGAP3, IRS2, ITGA7, ITPRID2, JADE2, JMJD6, JMY, KATNAL1, KCND2, KCNE4, KDELR2, KDELR3, KDM2A, KDM3A, KDM5C, KIAA1191, KIF20A, KIF23, KIF2C, KIF5B,
KIRREL3, KLF11, KLF16, KLF17, KLF4, KLF5, KLF6, KLF7, KLHDC10, KLHL28, KPNA2, KPNA4, KREMEN1, KRT10, KRT23, LAMC1, LAMP2, LARP1B, LARP6, LATS2, LCORL, LEPROT, LEPROTL1, LIMS1, LITAF,
LIX1L, LMAN1, LMNA, LMO7, LNPK, LOC102724428, LONP1, LPCAT2, LRIG1, LRRC59, LSM14A, LTAP1, LTN1, MAFF, MAFG, MAGT1, MAN1A1, MAN2A1, MANF, MAP1LC3B, MAP2K1, MAP3K2, MAP3K20, MAPK4, MAPK6,
MAST2, MBNL2, MC2R, MCFD2, MCU, MED13L, MED23, MEF2C, MEF2D, MEGF9, MELTF, METAP1, MFSD6, MGAT4A, MIA3, MID2, MILR1, MINDY2, MINDY4, MOB1B, MOB4, MORF4L2, MRAS, MT1E, MT1F,
MT1X, MT2A, MTCH1, MTSS1, MYB, MYCBP2, MYDGF, MYL12A, MYO1B, MYO6, MYOM1, MYRIP, NACA, NALF1, NANS, NAT8, NCEH1, NCK2, NCKAP1, NCOA7, NCS1, NDFIP2, NDRG4, NEBL, NECTIN1,
NEFL, NEK2, NEMP1, NEURL1B, NFIL3, NGEF, NID2, NIPSNAP2, NKPD1, NNT, NOAZFP, NOMO2, NPC1, NPNT, NR1H2, NR4A1, NR4A2, NR4A3, NRBP1, NRP2, NSUN5, NSUN7, NUCB2, NUDT10, NUSAP1,
NXN, NXPH3, NYAP2, OGA, OPTN, OSBP, OTUD1, P2RY2, P3H2, P4HA1, P4HTM, PAPOLG, PARM1, PBX1, PBXIP1, PCMTD1, PCNP, PDCD6IP, PDE4D, PDE4DIP, PDIA3, PDIA4, PDIA5, PDK3, PDK4,
PDXDC1, PDXP, PDZRN3, PELP1, PER1, PEX6, PFDN2, PGAP4, PGM2L1, PGM3, PHC3, PHETA1, PHF1, PHF20, PHF24, PHF6, PHKA1, PIM3, PINK1, PITPNC1, PKIA, PKIG, PKN2, PLA2G12A, PLEKHG1,
PLK2, PLPP1, POFUT2, POGK, POGLUT3, POLD1, POLGARF, POLK, POLR1F, POLR3D, POPDC3, PPM1K, PPP1R15B, PPP2R1A, PPP2R5C, PPP2R5D, PPP3CA, PPTC7, PRC1, PRKAB1, PRKAR1A, PRKAR2A, PRKAR2B, PRKCH, PRKCI,
PRKG1, PRNP, PROB1, PRX, PSAPL1, PTN, PTPN23, PTPN3, PTPRD, PTPRH, PTTG1, PXYLP1, PYCR1, QKI, RAB11FIP1, RAB11FIP5, RAB12, RAB18, RAB3C, RAB5A, RAB9A, RALGAPA2, RAN, RAPGEF4, RASGRP3,
RASL10B, RBM33, RBPJ, RDH11, REEP1, RELT, REPIN1, REST, REXO5, RFLNB, RFX6, RGMB, RGS2, RGS3, RHOA, RHOQ, RHPN2, RIMBP2, RNASE3, RNF10, RNF122, RNF128, RNF138, RNF19A, RNF19B,
RNF20, RNF24, RNF26, RNF39, RORA, RSF1, RSRC2, RTL8B, RUBCN, RUMY1, RUMY2, RUMY3, RUMY4, RUSF1, RXRB, RXYLT1, S1PR3, SACS, SARAF, SAV1, SCAMP1, SCML1, SDCBP, SDHAF4, SEC13,
SEC14L1, SEC14L2, SEC23A, SEC23B, SEC24A, SEC24D, SEL1L3, SERINC3, SERPINE2, SESN3, SESTD1, SETD3, SETD7, SFRP1, SFXN3, SGCB, SGMS2, SIAH2, SINHCAF, SLC17A5, SLC19A2, SLC24A3, SLC25A25, SLC25A40, SLC26A11,
SLC2A13, SLC2A4, SLC31A1, SLC35F2, SLC36A4, SLC37A1, SLC38A1, SLC38A2, SLC39A7, SLC39A9, SLC3A2, SLC47A1, SLC49A4, SLC4A7, SLC6A17, SLC6A6, SLC71A1, SLC7A14, SLK, SMAP1, SMC5, SMIM29, SMURF1, SNCA, SNRNP48,
SNX30, SNX5, SOCS3, SON, SORBS2, SORD, SOS2, SOX4, SPATA13, SPICE1, SPIRE1, SPRYD3, SPTB, SRGAP2, SRGAP2B, SRP68, SRP72, SRPRA, SRRM4, SRSF4, SSR1, ST3GAL1, ST3GAL3, ST6GAL1, STAP1,
STARD8, STIM2, STK17B, STK24, STK26, STOM, STX2, STX3, STXBP1, STXBP3, SUCO, SUN1, SUN2, SURF4, SV2C, SYNE1, TAC4, TACC1, TAX1BP1, TBC1D1, TBC1D9, TBL1X, TBX3, TCF7L2, TDP1,
TENT2, TENT4B, TENT5C, TEP1, TERF2IP, TFG, TGFB2, TGFBR2, TIMP3, TIMP4, TINF2, TLCD3A, TMED10, TMED3, TMED4, TMED5, TMEM158, TMEM245, TMEM248, TMEM38B, TMEM39A, TMEM47, TMEM65, TMEM87B, TMF1,
TMTC1, TNFAIP8, TNFRSF12A, TNFRSF19, TNPO1, TNPO2, TOM1, TOP2A, TOR1AIP1, TP53INP2, TPST2, TPX2, TRAM1, TRIB1, TRIM2, TRIM27, TRIM37, TRIM38, TRMT6, TRPV4, TSC22D1, TSC22D2, TSC22D3, TSPAN12, TSPAN3,
TTBK2, TTC17, TTL, TUBB2A, TUBB4B, TXNDC16, TXNDC5, TXNRD1, TYRO3, UACA, UAP1L1, UBA2, UBAC2, UBE2C, UBXN10, UGGT2, UGP2, ULBP3, USO1, USP32, UTRN, VAPA, VAT1, VDR, VEGFC,
VGLL4, VRK1, WBP11, WDFY2, WDR26, WDR62, WIPF2, WIPI1, WSCD1, WWC2, WWC3, XBP1, XPR1, YBX3, YES1, YPEL5, YWHAG, YWHAZ, YY1, ZBTB38, ZC2HC1A, ZCCHC24, ZDHHC7, ZFAND5, ZFP36L2,
ZFYVE27, ZHX2, ZIC5, ZNF189, ZNF226, ZNF254, ZNF503, ZNF536, ZRANB1, ZYG11B

Down-regulated or lower (1181):
ABCA1, ABCA5, ABCB11, ABCD2, ABO, ACAD8, ACADSB, ACAN, ACOXL, ACSF2, ACSM5, ACSS1, ACTL6B, ACTN2, ACTR10, ACVRL1, ADAM23, ADAT1, ADCY8, ADGRL3, ADHFE1, ADSS2, AFF2, AFF3, AGL,
AGTR1, AIF1L, AK1, AK8, AKAP14, ALAD, ALDH5A1, ALG1, ALG13, ALKBH6, ALKBH8, ALX4, AMER1, ANAPC2, ANAPC4, ANAPC5, ANGEL2, ANGPTL1, ANKEF1, ANKFN1, ANKH, ANKRD13B, ANP32A, ANTXR1, ANXA1,
AP1S1, AP2M1, AP3B2, AP3M1, AP5S1, APCDD1, AQP11, AQP4, ARAP1, ARB2A, ARHGAP24, ARHGAP26, ARHGEF3, ARHGEF40, ARHGEF6, ARHGEF9, ARL17B, ARMCX2, ARMCX5, ARMCX5-GPRASP2, ARMH3, ARPC2, ARRDC4, ASB16, ASCL5,
ASTN2, ATP1B4, ATP2B3, ATP2B4, ATP5IF1, ATP6V0A4, ATP9B, ATPAF1, ATPSCKMT, AUTS2, AVPR1A, AXL, B3GALT6, B3GALT9, B3GAT1, BAHD1, BBS1, BBS4, BCKDHB, BCL11B, BCLAF1, BCLAF3, BCS1L, BIVM, BORCS8,
BPHL, BRCC3, BRD3OS, BRF1, BRIP1, BTF3L4, C11orf71, C14orf132, C1GALT1C1L, C1QL4, C1QTNF2, C1R, C21orf140, C3orf38, C3orf70, C6orf47, C9orf43, CABLES2, CABP1, CACNA1D, CALB1, CALHM5, CALR3, CAMK1, CAMK1D,
CAPN12, CAPN2, CAPN7, CARD6, CARS2, CASP1, CASP2, CBY1, CC2D2A, CCDC125, CCDC157, CCDC160, CCDC6, CCDC71, CCDC73, CCDC74B, CCDC88B, CCDC90B, CCM2L, CCN3, CCNE2, CD2AP, CD5, CD83, CDC16,
CDC37, CDC5L, CDCA7, CDH11, CDH12, CDH17, CDK10, CDKN2C, CDON, CELF5, CENPP, CENPU, CEP290, CEP78, CFAP410, CFAP46, CFAP53, CFAP77, CGN, CHCHD6, CHD1L, CHD3, CHL1, CHML, CHMP6,
CHPF2, CHRDL1, CILK1, CIRBP, CISD3, CKLF-CMTM1, CKMT1A, CKMT2, CLDN1, CLDN3, CLIC6, CLIP3, CLN6, CLPB, CMBL, CNOT10, CNPY4, COG8, COL24A1, COMMD9, COPS6, COX20, CPLANE1, CPLX2, CPSF6,
CRB2, CREB3L4, CRYZL1, CSE1L, CSF2RA, CSTF2, CTDSP1, CTNNA2, CTNNBIP1, CTSC, CTTNBP2NL, CTXN1, CUL2, CYB5D1, CYB5R1, CYB5R4, CYB5R5, CYFIP2, CYP19A1, CYP21A2, CYP3A5, CYRIA, CYSLTR1, DAB2, DARS2,
DBNL, DCAF4, DCAF6, DCAF8L2, DCAKD, DCLRE1A, DDO, DDX11, DDX27, DDX28, DDX39B, DDX42, DEMA1, DEPDC5, DGCR8, DGLUCY, DHCR24, DHFR, DHFR2, DHRS2, DHX29, DHX40, DHX57, DHX9, DIS3L,
DISP2, DIXDC1, DLGAP1, DLGAP3, DLX4, DMXL2, DNAH12, DNAJC11, DNAJC14, DNAJC22, DNAJC30, DNAJC6, DNM3, DOCK1, DOCK3, DOCK8, DOK7, DPP10, DPYSL2, DPYSL5, DRC3, DSE, DTD2, DTL, DTNA,
DUSP10, DUSP19, DUSP22, DYNC1I1, DYNC2I2, DZIP3, ECD, ECHDC2, EDNRA, EDNRB, EEF1B2, EFNA3, EFNA4, EFNB1, EFR3A, EFTUD2, EGFLAM, EHMT1, EIF2B1, EIF2S3, EIF3K, ELOVL3, ELP6, ELSPBP1, EML3,
EML4, ENHO, ENPP6, ENSA, ENTHD1, ENTPD5, EPHA10, EPHB2, EPHX2, EPHX3, EPM2AIP1, ERBB2, ERBIN, ERCC6, ERCC6L2, ESS2, ETFDH, ETHE1, EXO5, EXOC3L1, EXOC6B, EXOC7, EXOG, EXTL2, F2RL1,
F2RL3, F8, FABP2, FAH, FAM107A, FAM110C, FAM111B, FAM13A, FAM13B, FAM149B1, FAM161B, FAM171A1, FAM50B, FAM86B1, FAM90A1, FANCC, FANCG, FARS2, FASTK, FBXL22, FBXO10, FBXO40, FBXO41, FBXO44, FBXO9,
FBXW10, FBXW10B, FDXR, FECH, FERRY3, FGF13, FGFR1, FGFR4, FHAD1, FIBP, FIGNL1, FKBP1B, FKTN, FLG, FLNB, FLRT1, FMNL3, FOXN4, FSD1, FUOM, FUS, FUZ, FXN, GABBR2, GABRD,
GALE, GALNT18, GANC, GART, GAS7, GASK1B, GDAP1, GEMIN5, GHR, GINS2, GINS3, GLE1, GLIPR1, GLIPR2, GLTP, GMPR, GNPTG, GNRHR, GOLGA1, GOLM1, GPC1, GPR137, GPR22, GPR27, GPR61,
GPRIN1, GPSM3, GRAMD1B, GREB1, GREB1L, GREM2, GRHPR, GRIK4, GRIK5, GRIPAP1, GRK4, GRM3, GSAP, GSN, GSPT2, GSTA1, GSTA2, GSTA4, GSTA5, GSTK1, GSTT2B, GTPBP10, GUF1, GYG2, HARS1,
HAUS2, HDAC1, HDAC4, HEATR3, HELLS, HEMK2, HEPH, HERC6, HHIPL2, HIBADH, HIP1, HIVEP3, HMGN3, HNRNPA1, HNRNPA3, HNRNPD, HNRNPDL, HNRNPH1, HNRNPK, HNRNPM, HNRNPU, HOXA10, HOXB13, HOXB6, HSD11B2,
HSD3B2, HSDL2, HSF2BP, HSPA12A, HSPA8, HTR2C, IARS1, IDUA, IFI16, IFIT1, IFIT3, IFIT5, IFT172, IFT22, IFT25, IFT56, IFT70A, IFT70B, IFT88, IGDCC4, IGF2R, IGFLR1, IGLON5, IGSF3, IL1R1,
IL7R, ING3, INHA, INO80, INTS3, INTS4, INTS6L, IQCJ, IQCK, IQGAP2, ISM1, ITGB1BP1, ITGBL1, ITIH1, IVD, IZUMO1, IZUMO2, JAM3, JMJD4, JPT2, KANSL1, KAT2A, KAT2B, KATNA1, KCNB1,
KCNC2, KCNH3, KCNJ5, KCNN1, KCNN3, KCTD12, KCTD14, KCTD18, KHDRBS2, KHK, KIRREL1, KLHL20, KLHL22, KLHL4, KLHL42, KPNB1, KRCC1, KRT222, L3MBTL3, LAMA4, LCMT2, LDB2, LIMK2, LINGO1, LLPH,
LMBR1, LMTK1, LOC102724560, LORICRIN, LRBA, LRCH3, LRIG1, LRRC23, LRRC37A3, LRRC40, LRRC45, LRRC49, LRRFIP1, LTBP3, LYRM2, MACIR, MACROH2A1, MAGI2, MAOA, MAP2K6, MAP3K15, MAP3K7CL, MAP4K4, MAPK13, MAPK8IP1,
MAPK8IP2, MAPKAP1, MARCHF8, MARCKS, MARCKSL1, MAT2A, MATN2, MATR3, MAX, MBTD1, MCC, MCCC1, MCF2, MCM4, MCM5, MCM7, MCRIP1, MECR, MEI4, METAP1D, MGAT4B, MICU2, MINDY3, MLH1, MMAB,
MMD2, MMP12, MNS1, MOCS2, MOCS3, MORC4, MPP2, MPRIP, MPV17L, MRM2, MRPL11, MRPL16, MRPL40, MRPL57, MRPS11, MRPS31, MSI2, MSTO1, MTERF2, MTERF4, MTFR1L, MTG1, MTMR11, MTMR4, MUSK,
MVK, MXRA8, MYL6B, MYO10, MYO5C, MYRF, MYZAP, NAA11, NAA40, NABP2, NANOGP8, NAP1L2, NAV3, NBEAL2, NBPF1, NBPF3, NCAM1, NCBP1, NCDN, NCLN, NCOA5, NDRG2, NDRG3, NDUFB9, NECAB3,
NEFH, NEK11, NEXMIF, NFE2, NFE2L3, NFS1, NIBAN2, NIFK, NIPAL2, NISCH, NKAIN2, NKTR, NOL10, NOL12, NOL8, NOL9, NONO, NOP56, NOSTRIN, NPDC1, NPY1R, NR1H4, NR2C1, NR3C2, NR5A1,
NR6A1, NREP, NRGN, NSUN2, NT5DC2, NTM, NUBPL, NUDT5, NUP155, NUP188, NUTM2B, NUTM2D, NVL, NXPE3, OARD1, OAS3, ODAM, ODF2L, OGG1, OLFM1, OLFML2B, OMD, OPLAH, ORC5, OSBPL6,
OSGEP, OXLD1, PABIR1, PABIR3, PABPC1L, PAICS, PALD1, PAQR5, PARN, PARP8, PARP9, PCBD1, PCDH20, PCDHA12, PCDHA4, PCDHAC1, PCDHB11, PCDHB16, PCLO, PCSK6, PCYOX1L, PCYT1A, PDE2A, PDE9A, PDGFD,
PDZRN4, PECR, PEG10, PEX11G, PEX3, PFAS, PGBD5, PGM5, PHACTR1, PHAX, PHF14, PHKA2, PHKB, PHLDB1, PHPT1, PHTF1, PHYHD1, PHYHIPL, PI4KA, PIERCE1, PIGG, PIGM, PIGV, PIK3C2G, PJA1,
PKN1, PKP2, PLAA, PLCB1, PLCE1, PLCL2, PLCXD1, PLEKHA4, PLLP, PMEPA1, PMVK, PNMA2, PNMA5, PNPLA1, PODXL2, POFUT1, POLA1, POLA2, POLE, POLR1A, POLR1E, POLR3C, POLR3H, PON2, POTEI,
POU4F1, PPCDC, PPFIBP2, PPHLN1, PPIP5K1, PPM1N, PPP1R3E, PPP1R9A, PPP4R1, PRAME, PRKAA1, PRKAB2, PRKCQ, PRKD1, PRKD2, PRMT6, PRMT7, PRNP, PROC, PROCR, PROK2, PRP4K, PRPF31, PRPF40B, PRPF6,
PRR16, PRR29, PRR33, PRRT3, PRSS23, PRTFDC1, PSEN2, PSIP1, PSMC3, PSMC4, PSMC5, PSMD5, PSMD6, PSME3, PSPC1, PTCHD4, PTDSS1, PTGS1, PTPRG, PTPRK, PUS3, PWWP3A, PYCR3, PYGL, PYM1,
PYROXD1, QARS1, QTRT2, R3HCC1L, RAB36, RAB39B, RAB3B, RAB40B, RAD51C, RAD51D, RAI1, RALGAPB, RANBP10, RAPGEF3, RASAL1, RASSF2, RASSF3, RBFA, RBL1, RBM12B, RBM14-RBM4, RBM3, RBM4, RBM4B, RBMS2,
RCOR3, REEP2, REEP6, RELCH, REPS1, RETSAT, RGS8, RHBDD3, RHBDL3, RHBG, RHOBTB1, RIMBP3, RMDN1, RNF187, RNFT2, RPP40, RPS6KC1, RRM2, RRP36, RRP7A, RSPO4, RSU1, RTL4, RTL5, RTN1,
RUNDC3A, RUNX1T1, RWDD2B, RYR3, SACK1H, SAGE1, SAMD15, SAMD3, SAMD9, SAMD9L, SAMHD1, SBDS, SCAMP5, SCD, SCEL, SCN1A, SCRN3, SDCCAG8, SEC11C, SEC14L2, SEC14L4, SELENOP, SEMA7A, SEPHS1, SEPTIN8,
SERPINB13, SFI1, SFMBT2, SFPQ, SFR1, SFXN2, SGMS1, SGPL1, SGSM1, SH3BP5L, SH3GLB2, SHOC1, SIGLEC11, SIPA1L2, SLC12A6, SLC23A1, SLC25A10, SLC25A13, SLC25A20, SLC25A45, SLC26A1, SLC27A4, SLC2A4RG, SLC2A6, SLC30A1,
SLC30A10, SLC35B4, SLC35D1, SLC35E2B, SLC35E3, SLC35F1, SLC39A3, SLC41A3, SLC44A3, SLC44A4, SLC4A2, SLC52A1, SLC68A1, SLC7A11, SLC7A8, SLFN13, SLTM, SLX4IP, SMARCAL1, SMARCD2, SMARCD3, SMIM10L2B, SNAPIN, SNF8, SNRNP25,
SNX1, SORCS1, SOX13, SOX5, SP140L, SP6, SP8, SPACA9, SPATA20, SPATA31H1, SPATS2L, SPDYE5, SPECC1L, SPG11, SPHK2, SPIDR, SPIN3, SPMIP4, SPOCK1, SPRY3, SRD5A3, SREBF1, SRR, SRRM3, SRSF1,
SRSF2, SRSF6, ST3GAL6, ST8SIA5, STK32A, STK32B, STK36, STMN3, STRA6, STRADA, STRADB, STS, STX10, STX18, STXBP5L, STYK1, SULF1, SULF2, SULT1A1, SULT2A1, SUMF1, SUOX, SV2B, SYNE2, SYNGR1,
SYNPO, SYP, SYT14, SYTL2, TAF9B, TAFA2, TAFA4, TAOK2, TATDN3, TBC1D10C, TBC1D2B, TBC1D5, TBCD, TCERG1L, TCF19, TCF25, TCF7, TCIM, TCTA, TDRD5, TDRKH, TEFM, TENM4, TERF1, TEX15,
TEX261, TFDP1, THOC5, THSD1, THYN1, TIGD2, TIMM8B, TIMP2, TLL2, TLR6, TM7SF3, TMEM117, TMEM120A, TMEM139, TMEM144, TMEM145, TMEM164, TMEM200A, TMEM200B, TMEM218, TMEM272, TMEM37, TMEM42, TMEM98, TMPRSS9,
TNFAIP8L2-SCNM1, TNXB, TOE1, TOGARAM1, TOP3B, TOX4, TP53, TP53I3, TP53RK, TPCN2, TPGS2, TPP2, TRA2A, TRA2B, TRAF3, TRAF5, TRAK2, TRAPPC14, TREML4, TRIM24, TRIM26, TRIOBP, TRMT10C, TRMT2B, TRPC4AP,
TRPC5OS, TSPAN33, TSPYL4, TSTD2, TTC12, TTC14, TTC31, TTC9, TTPAL, TTYH2, TUG1, TXN2, TXNIP, TXNL1, TXNL4B, TYW1, U2AF2, UBE2E1, UBE2E3, UBE3B, UBE4B, UBL7, UBP1, UBXN8, UFD1,
UNC13A, UPF2, UPF3A, UROS, USB1, USP40, UTP14A, UTP20, UTP4, VCAM1, VCAN, VEZT, VIPAS39, VIPR1, VPS33A, VPS39, VPS41, VPS9D1, VSNL1, VSTM4, WARS1, WASF3, WASHC5, WDR17, WDR19,
WDR3, WDR31, WDR35, WDR4, WDR72, WDR76, WDR90, WNT4, WWP1, XPA, YAE1, YTHDC2, YWHAB, YY2, ZC3H4, ZC4H2, ZDHHC1, ZDHHC15, ZDHHC6, ZFHX3, ZFP90, ZFYVE16, ZMYM4, ZMYM6, ZMYND8,
ZNF112, ZNF117, ZNF169, ZNF207, ZNF268, ZNF28, ZNF287, ZNF300, ZNF324, ZNF324B, ZNF326, ZNF33B, ZNF347, ZNF37A, ZNF416, ZNF428, ZNF429, ZNF462, ZNF470, ZNF471, ZNF485, ZNF493, ZNF512, ZNF518B, ZNF521,
ZNF524, ZNF525, ZNF528, ZNF544, ZNF552, ZNF570, ZNF578, ZNF589, ZNF638, ZNF655, ZNF658, ZNF669, ZNF691, ZNF75D, ZNF76, ZNF761, ZNF765, ZNF780B, ZNF782, ZNF789, ZNF790, ZNF793, ZNF84, ZNF878, ZNF880,
ZNF883, ZNF99, ZSCAN20, ZSCAN30, ZSWIM5, ZWINT

Gene list: GSE236437 2 V 3 ALDOSTERONE HUMAN
Study: GSE236437
